CPC006 VCAP 6H-auranofin-10.0
Homo sapiens, Enrichr library LINCS L1000 Chem Pert

Set type: genes differentially expressed after treatment with a drug or compound
Resource: https://clue.io/

Up-regulated or higher (189):
ASRGL1, ANXA2P1, STX1A, HYMAI, APOE, KIF18B, CACFD1, DIAPH1, LAMB4, CCDC59, PSMA2, HEMK1, TJAP1, CTF1, IMPG1, EDA2R, INVS, ANGPTL2, ST3GAL6, GTF3C2, CDHR1, SLC25A13, TAFAZZIN, PMP22, DAP,
SPAG7, DTL, C5, FN1, TRIM13, DICER1, AURKA, MELK, SKIC2, AMZ2, CCR9, BSPRY, ANO2, PKLR, AKAP8L, CYLD, FAM168B, CCR3, OGFOD2, ARRB2, FOXC2, RBM15B, HAUS5, SLC27A3, IGHM,
HNF4G, CRTC3, BBS9, UTP14A, CNTN1, RARB, AKAP9, LAP3, C2orf42, HGD, NREP, SUB1, PTK2B, SMYD3, ETV2, AMT, WNT7A, ST18, PRCP, RFPL2, PLXDC1, FNBP1, ACACA, ZNF24, ABCD3,
UBE3B, ARHGAP33, OR10H2, NPBWR2, HERC6, REG1CP, HSP90B1, MTHFD2, CREM, ANKRA2, COPZ2, ARL6IP1, GRN, RGS5, AP2S1, CNTNAP2, CDC27, CA4, PMPCA, EN1, LOXL1, HES1, ESR1, COQ8B, PLXNA1,
CD81, CCL25, BTN2A2, SUV39H1, SLC30A10, AMDHD2, AK2, HSPH1, POLG2, PTMA, GORASP2, C11orf71, GLRA3, PTPN21, ELOC, RITA1, ANO1, AGGF1, AASS, AVL9, ARHGAP35, TMEM258, ZNF586, ATN1, CD44,
KLHL21, ATG4B, DNAH6, RETREG2, CENPC, RFX1, ADH5, SYNGR3, COL11A2, CENPI, CNGB3, NOTCH1, HOMER2, ITGB3, CACNA1I, C11ORF48, GOSR1, ANK1, CEP104, SOX11, CLOCK, HDGFL3, CALM3, ITGB2, COL4A3,
MNAT1, EML3, RNF34, DDX4, SLC19A4P, ELAC2, NOP16, EPOR, CRY2, ZNF10, ATG13, BBX, DPYSL3, ANKRD36BP2, JPT2, TMEM97, PHGDH, SMG7-AS1, TAF4, SIKE1, ANKRD10, NR0B2, IGFBP1, CHAF1B, ERLIN1,
PNLIPRP2, RER1, ABRAXAS2, EPS8, EDA, CYP4B1, NUP62, PRDX6, NR2F6, ZNF91, HDAC6, RPL18, DLAT, EGFR

Down-regulated or lower (136):
- OXA1L (OXA1L mitochondrial inner membrane insertase)
- EGFR (epidermal growth factor receptor)
- APMAP (adipocyte plasma membrane associated protein)
- ARID5B (AT-rich interaction domain 5B)
- GP1BA (glycoprotein Ib platelet subunit alpha)
- BCAT1 (branched chain amino acid transaminase 1)
- GABBR2 (gamma-aminobutyric acid type B receptor subunit 2)
- HESX1 (HESX homeobox 1)
- LPCAT4 (lysophosphatidylcholine acyltransferase 4)
- H2AC6 (H2A clustered histone 6)
- IDH1 (isocitrate dehydrogenase (NADP(+)) 1)
- DPT (dermatopontin)
- PDE4DIP (phosphodiesterase 4D interacting protein)
- ARID3B (AT-rich interaction domain 3B)
- GNAS (GNAS complex locus)
- NRAS (NRAS proto-oncogene, GTPase)
- COX5B (cytochrome c oxidase subunit 5B)
- SEC63 (SEC63 protein translocation regulator)
- CAPG (capping actin protein, gelsolin like)
- GPR135 (G protein-coupled receptor 135)
- BICD2 (BICD cargo adaptor 2)
- LSM14A (LSM14A mRNA processing body assembly factor)
- COG4 (component of oligomeric golgi complex 4)
- ATP2A3 (ATPase sarcoplasmic/endoplasmic reticulum Ca2+ transporting 3)
- CLINT1 (clathrin interactor 1)
- HK3 (hexokinase 3)
- SMNDC1 (survival motor neuron domain containing 1)
- GCAT (glycine C-acetyltransferase)
- NRTN (neurturin)
- PPIA (peptidylprolyl isomerase A)
- SATB1 (SATB homeobox 1)
- CUL1 (cullin 1)
- GRM5 (glutamate metabotropic receptor 5)
- VAV3 (vav guanine nucleotide exchange factor 3)
- ANKRD27 (ankyrin repeat domain 27)
- IFT74 (intraflagellar transport 74)
- KIAA0509
- TALDO1 (transaldolase 1)
- IFT122 (intraflagellar transport 122)
- OXCT1 (3-oxoacid CoA-transferase 1)
- EIF5 (eukaryotic translation initiation factor 5)
- HLA-DRA (major histocompatibility complex, class II, DR alpha)
- CYP51A1 (cytochrome P450 family 51 subfamily A member 1)
- DEGS1 (delta 4-desaturase, sphingolipid 1)
- INF2 (inverted formin 2)
- PPP2R5D (protein phosphatase 2 regulatory subunit B'delta)
- SERPINA6 (serpin family A member 6)
- CHN2 (chimerin 2)
- ABCE1 (ATP binding cassette subfamily E member 1)
- AK2 (adenylate kinase 2)
- BAD (BCL2 associated agonist of cell death)
- APOBEC1 (apolipoprotein B mRNA editing enzyme catalytic subunit 1)
- ALDH7A1 (aldehyde dehydrogenase 7 family member A1)
- COPB2 (coat protein complex I subunit beta 2)
- HAND2 (heart and neural crest derivatives expressed 2)
- PGCKA1 (PDCD10 and GCKIII kinases associated 1)
- KHDC4 (KH domain containing 4, pre-mRNA splicing factor)
- COX6A1 (cytochrome c oxidase subunit 6A1)
- SLF2 (SMC5/6 complex localization factor 2)
- LSR (lipolysis stimulated lipoprotein receptor)
- GOLPH3 (golgi phosphoprotein 3)
- ING1 (inhibitor of growth family member 1)
- CACNA1I (calcium voltage-gated channel subunit alpha1 I)
- COX7C (cytochrome c oxidase subunit 7C)
- PKIG (cAMP-dependent protein kinase inhibitor gamma)
- BCL7A (BAF chromatin remodeling complex subunit BCL7A)
- ATF6 (activating transcription factor 6)
- GPX7 (glutathione peroxidase 7)
- SHTN1 (shootin 1)
- KLK13 (kallikrein related peptidase 13)
- FCGBP (Fc gamma binding protein)
- ACOX1 (acyl-CoA oxidase 1)
- ANO10 (anoctamin 10)
- BLOC1S1 (biogenesis of lysosomal organelles complex 1 subunit 1)
- LPGAT1 (lysophosphatidylglycerol acyltransferase 1)
- EYA2 (EYA transcriptional coactivator and phosphatase 2)
- EXOC2 (exocyst complex component 2)
- CD1E (CD1e molecule)
- CREB1 (cAMP responsive element binding protein 1)
- EPO (erythropoietin)
- LIPA (lipase A, lysosomal acid type)
- CENPS (centromere protein S)
- PPP1R17 (protein phosphatase 1 regulatory subunit 17)
- HK1 (hexokinase 1)
- HTR5A (5-hydroxytryptamine receptor 5A)
- CD47 (CD47 molecule)
- KRT31 (keratin 31)
- ETF1 (eukaryotic translation termination factor 1)
- CAPN6 (calpain 6)
- DUSP3 (dual specificity phosphatase 3)
- ENDOU (endonuclease, poly(U) specific)
- ARSB (arylsulfatase B)
- GTPBP3 (GTP binding protein 3, mitochondrial)
- ACTB (actin beta)
- CLDN11 (claudin 11)
- HBS1L (HBS1 like translational GTPase)
- CDC14B (cell division cycle 14B)
- PARP1 (poly(ADP-ribose) polymerase 1)
- MKNK1 (MAPK interacting serine/threonine kinase 1)
- TMEM230 (transmembrane protein 230)
- NOL8 (nucleolar protein 8)
- HSPG2 (heparan sulfate proteoglycan 2)
- CYP39A1 (cytochrome P450 family 39 subfamily A member 1)
- CPA2 (carboxypeptidase A2)
- AGGF1 (angiogenic factor with G-patch and FHA domains 1)
- H2AC4 (H2A clustered histone 4)
- B4GALT7 (beta-1,4-galactosyltransferase 7)
- HUS1 (HUS1 checkpoint clamp component)
- GPR25 (G protein-coupled receptor 25)
- CNOT4 (CCR4-NOT transcription complex subunit 4)
- ASB1 (ankyrin repeat and SOCS box containing 1)
- BCL6 (BCL6 transcription repressor)
- KIF22 (kinesin family member 22)
- ARL1 (ARF like GTPase 1)
- IKBKE (inhibitor of nuclear factor kappa B kinase subunit epsilon)
- KRT10 (keratin 10)
- ARL6IP4 (ARF like GTPase 6 interacting protein 4)
- ANK2 (ankyrin 2)
- FBXO11 (F-box protein 11)
- DCP1A (decapping mRNA 1A)
- PMAIP1 (phorbol-12-myristate-13-acetate-induced protein 1)
- CAD (carbamoyl-phosphate synthetase 2, aspartate transcarbamylase, and dihydroorotase)
- CD63 (CD63 molecule)
- ARL4A (ARF like GTPase 4A)
- BLNK (B cell linker)
- INHBE (inhibin subunit beta E)
- AUH (AU RNA binding methylglutaconyl-CoA hydratase)
- IL6ST (interleukin 6 cytokine family signal transducer)
- ATF4 (activating transcription factor 4)
- CES3 (carboxylesterase 3)
- PRL (prolactin)
- AGPAT1 (1-acylglycerol-3-phosphate O-acyltransferase 1)
- NAV2 (neuron navigator 2)
- TANC2 (tetratricopeptide repeat, ankyrin repeat and coiled-coil containing 2)
- CACNA2D1 (calcium voltage-gated channel auxiliary subunit alpha2delta 1)
- STAT5B (signal transducer and activator of transcription 5B)
